# GATD1

Organism: Homo sapiens
Source: CM4AI KOLF21J CRISPRi Gene Perturbation Atlas, Harmonizome

Up-regulated genes (221):
ABCC12, ABHD18, ABHD8, ACTR8, AJM1, AMN, ANG, ANGPTL6, APOB, APOBEC3H, ARHGAP36, ARMC10, ASAH2, ASB15, ASTL, ATP5IF1, ATP5MF, ATP6V0A2, B3GNT8, BARX1, BRINP1, C11orf16, C17orf78, C8orf89, CABCOCO1,
CBS, CCL3L3, CD19, CD1D, CD96, CELF3, CENPU, CERKL, CFAP107, CIMIP7, CIROZ, CIZ1, CLCNKB, CLEC1A, COL19A1, COL3A1, COX6A2, CPA2, CPLX1, CRYGD, CRYGN, CST2, CTNND2, CTXND1, CXorf58,
CYP1A1, CYP4F12, DBX2, DEFB131A, DNASE1L2, DNASE2B, DNMT3L, EDN2, EOMES, FAAP100, FAM237B, FBXO47, FDXACB1, FMOD, FOXL1, FRMPD1, FUT6, GABARAPL1, GAL3ST2, GALNT15, GATAD2B, GBA3, GC, GLOD5, GNG13,
GOLGA8T, GPR26, H2BK1, H3C3, H4C12, HCN4, HORMAD1, HRG, HRH4, HTR3C, HYAL4, ICAM2, ITGA2B, KCNA1, KCNA7, KCNC2, KCNJ1, KCNT1, KLF4, KLK12, LCN12, LCT, LGI1, LGR5, LOC102724877,
LRRC38, LRRC74A, LRRN4, LTA, LURAP1L, LY6G6D, LY96, LYL1, MAP4K1, MBD1, MDC1, MLIP, MPL, MPPED2, MROH5, MS4A5, MSMP, NAPSA, NAT9, NAXE, NEUROD2, NEUROG3, NPEPPS, NPFF, NPFFR1,
NPIPA3, NTN5, OR2A1, OR2L2, OR52E6, OR52N1, PABIR3, PAG1, PAX7, PCBD2, PCDHAC1, PCDHGB5, PCDHGC4, PDYN, PGR, PHF24, PHOSPHO1, PIAS3, PKD2L1, PLAAT2, PLPP4, PMCH, PNPLA1, POLRMT, PPEF2,
PRELID2, PRG2, PSG8, PSMD12, PTH1R, PTP4A1, PTRHD1, RBM4, RNF39, RPL22, RPL27A, RPL3L, RTL8A, RXFP1, S100P, SAMD11, SAMD5, SASH3, SCAMP3, SCARA5, SCFD2, SCGB3A1, SCN2B, SEC11C, SEC31B,
SERPIND1, SGPP2, SKOR2, SLC12A4, SLC28A3, SLC39A5, SLC44A1, SLC66A1, SLITRK2, SMPD3, SORCS2, SPINK1, SPMIP1, SRSF2, STRN3, STYXL2, SYCP2, TAS1R2, TBC1D13, TBX1, TCF24, TEX53, THEMIS, TMEM150B, TMEM80,
TOMM40, TPPP3, TRABD2A, TRIM29, TRIM7, TSPYL4, TSTD1, VCAM1, VPS35, VWA3B, VWA7, WNT16, WNT7B, ZBED6, ZC2HC1B, ZMYND10, ZNF25, ZNF30, ZNF540, ZNF648, ZNF740
